# Roxadustat_SNU-1

Organism: Homo sapiens
Source: Harmonizome dataset Tahoe Therapeutics Tahoe 100M Perturbation Atlas
Set type: drug perturbation
Association: gene-drug perturbation associations by differential expression of gene following drug perturbation
Measurement: gene expression by RNA-seq

Roxadustat perturbation in SNU-1 cell line (Tahoe Therapeutics)

Increased expression (100):
AHNAK, ZNF292, ECT2, KDM3A, EIF4A2, PRELID2, SSBP2, ITGB1, PGK1, CAMTA1, NAMPT, PDGFC, ASXL1, NCKAP1, DYRK1A, CDC73, HNRNPA2B1, CRIM1, PICALM, WAC, NBAS, FAT1, HELZ, ENO1, ZEB1,
CNOT6L, QKI, NUP58, RPL3, RYBP, RHEB, ENO2, RBPJ, CORO1C, YAP1, CASC3, HSPA8, TBL1XR1, UBR5, AGAP1, FAM168A, ERO1A, TFG, BTAF1, PUM2, PPP2R2A, EZR, PPP1R15A, EIF4G2, RCOR1,
EGLN1, ZMYM2, MLLT10, BMP10, UBA6, DSCAM, RPL4, EWSR1, KDM6A, DDX5, ANLN, MACROD2, USP9X, BNIP3, RAD21, CRY1, PER1, PPP3CA, CABIN1, KMT2E, ATP2C1, VCL, MARCHF6, SMG1, UBC,
CENPF, EML4, CNOT1, VGLL4, TOP2B, SLC25A36, PCBP2, HNRNPH1, KMT2C, G2E3, ARHGEF7, VPS13A, SMC4, TENT4A, PDPK1, XPO6, RAD23B, DYNC1H1, CYTH3, TUFT1, RBM39, ATOSA, SYNCRIP, ADAM9, OGA

Decreased expression (100):
- PTMA (prothymosin alpha)
- GAPDH (glyceraldehyde-3-phosphate dehydrogenase)
- TMSB4X (thymosin beta 4 X-linked)
- NBEA (neurobeachin)
- PABPC1 (poly(A) binding protein cytoplasmic 1)
- S100A6 (S100 calcium binding protein A6)
- RBMS3 (RNA binding motif single stranded interacting protein 3)
- ACTG1 (actin gamma 1)
- B3GALT1 (beta-1,3-galactosyltransferase 1)
- FOXP1 (forkhead box P1)
- MINDY2 (MINDY lysine 48 deubiquitinase 2)
- RPS6 (ribosomal protein S6)
- PFN1 (profilin 1)
- ENOX1 (ecto-NOX disulfide-thiol exchanger 1)
- RPL11 (ribosomal protein L11)
- RPS8 (ribosomal protein S8)
- HSPD1 (heat shock protein family D (Hsp60) member 1)
- TXNRD1 (thioredoxin reductase 1)
- GOLGA4 (golgin A4)
- ADAM10 (ADAM metallopeptidase domain 10)
- EIF1 (eukaryotic translation initiation factor 1)
- PKM (pyruvate kinase M1/2)
- RPLP1 (ribosomal protein lateral stalk subunit P1)
- SERPINB1 (serpin family B member 1)
- RPLP0 (ribosomal protein lateral stalk subunit P0)
- INPP4B (inositol polyphosphate-4-phosphatase type II B)
- CPED1 (cadherin like and PC-esterase domain containing 1)
- EFNA5 (ephrin A5)
- RPS19 (ribosomal protein S19)
- AHI1 (Abelson helper integration site 1)
- RPS23 (ribosomal protein S23)
- HSP90AA1 (heat shock protein 90 alpha family class A member 1)
- ANKRD17 (ankyrin repeat domain 17)
- CDC42BPA (CDC42 binding protein kinase alpha)
- MTHFD1L (methylenetetrahydrofolate dehydrogenase (NADP+ dependent) 1 like)
- CITED2 (Cbp/p300 interacting transactivator with ED-rich tail 2)
- GPHN (gephyrin)
- CAMKMT (calmodulin-lysine N-methyltransferase)
- PHF14 (PHD finger protein 14)
- ZCCHC7 (zinc finger CCHC-type containing 7)
- GNAS (GNAS complex locus)
- HMGA1 (high mobility group AT-hook 1)
- RPL8 (ribosomal protein L8)
- TPT1 (tumor protein, translationally-controlled 1)
- EGFR (epidermal growth factor receptor)
- DPYD (dihydropyrimidine dehydrogenase)
- S100A4 (S100 calcium binding protein A4)
- RPL35A (ribosomal protein L35a)
- ARL4C (ARF like GTPase 4C)
- SPIDR (scaffold protein involved in DNA repair)
- MBNL1 (muscleblind like splicing regulator 1)
- SBF2 (SET binding factor 2)
- RPL26 (ribosomal protein L26)
- BPTF (bromodomain PHD finger transcription factor)
- ANK2 (ankyrin 2)
- RPL27A (ribosomal protein L27a)
- HSPB1 (heat shock protein family B (small) member 1)
- MT2A (metallothionein 2A)
- PRDX2 (peroxiredoxin 2)
- NFIA (nuclear factor I A)
- RACK1 (receptor for activated C kinase 1)
- RPL34 (ribosomal protein L34)
- EXOC6B (exocyst complex component 6B)
- S100A10 (S100 calcium binding protein A10)
- EIF2AK2 (eukaryotic translation initiation factor 2 alpha kinase 2)
- TTC3 (tetratricopeptide repeat domain 3)
- EIF2S2 (eukaryotic translation initiation factor 2 subunit beta)
- ZBTB20 (zinc finger and BTB domain containing 20)
- RPL9 (ribosomal protein L9)
- HSP90B1 (heat shock protein 90 beta family member 1)
- TCF12 (transcription factor 12)
- PDE4B (phosphodiesterase 4B)
- TAS2R14 (taste 2 receptor member 14)
- RPL19 (ribosomal protein L19)
- FTL (ferritin light chain)
- MON2 (MON2 regulator of endosome-to-Golgi trafficking)
- SLC38A2 (solute carrier family 38 member 2)
- ZMYND8 (zinc finger MYND-type containing 8)
- TRERF1 (transcriptional regulating factor 1)
- KHDRBS1 (KH RNA binding domain containing, signal transduction associated 1)
- DUSP4 (dual specificity phosphatase 4)
- STAT1 (signal transducer and activator of transcription 1)
- NFE2L2 (NFE2 like bZIP transcription factor 2)
- DUSP6 (dual specificity phosphatase 6)
- LDHA (lactate dehydrogenase A)
- NF1 (neurofibromin 1)
- DOCK3 (dedicator of cytokinesis 3)
- MTDH (metadherin)
- RPLP2 (ribosomal protein lateral stalk subunit P2)
- RPS27A (ribosomal protein S27a)
- RPS21 (ribosomal protein S21)
- PTPRG (protein tyrosine phosphatase receptor type G)
- CACNB4 (calcium voltage-gated channel auxiliary subunit beta 4)
- TAF1D (TATA-box binding protein associated factor, RNA polymerase I subunit D)
- PTEN (phosphatase and tensin homolog)
- EIF5B (eukaryotic translation initiation factor 5B)
- RPS25 (ribosomal protein S25)
- IARS1 (isoleucyl-tRNA synthetase 1)
- OSMR (oncostatin M receptor)
- RPL12 (ribosomal protein L12)
